Organism: Homo sapiens
Source: Harmonizome dataset Tahoe Therapeutics Tahoe 100M Perturbation Atlas
Set type: drug perturbation
Association: gene-drug perturbation associations by differential expression of gene following drug perturbation
Measurement: gene expression by RNA-seq

Increased expression (100):
PLEC HSP90AB1 GRB10 MYH9 GBE1 IGFBP3 MDM2 EXT1 MSN SAMD4A VEGFA FNDC3B RCOR1 MICAL3 LIMCH1 PPARD ERBIN RPL3 DTNA NDRG1 APLP2 ABCA1 KDM6A DSPP UBE2H
EFNA5 CD109 SEC23A AKAP13 OCLN NAV2 DUSP10 FNIP1 MYO1E HUWE1 FHIP1A MACF1 DYNC1H1 MGAT5 DDX60 PICALM NRIP1 EIF5 LPP MCL1 USP9X PDLIM5 UBA6 TPM3 PCBP2
ERRFI1 ELL2 PTK2 MSI2 CCNY MAP4K4 BLTP1 GLS2 FBXO34 EIF2AK2 CSNK1A1 AGAP1 MYO6 TMF1 SRPK2 XPO1 P4HA1 PTEN LNPEP DOCK5 AFDN VCL HPCAL1 MBOAT2 TUFT1
LRBA RAI14 STAT3 WNK1 NUP58 VMP1 PTBP2 TBC1D23 AKAP9 SLC2A1 ARHGEF12 RAD51B MAP4K3 JARID2 OAS3 SUCO ATOSA ZFC3H1 YEATS2 PHC3 RSF1 HNRNPA3 BIRC6 MIDEAS PPP1R13B

Decreased expression (100):
- FTL (ferritin light chain)
- GAPDH (glyceraldehyde-3-phosphate dehydrogenase)
- HSPA5 (heat shock protein family A (Hsp70) member 5)
- TMSB10 (thymosin beta 10)
- PTMA (prothymosin alpha)
- TPT1 (tumor protein, translationally-controlled 1)
- S100A6 (S100 calcium binding protein A6)
- ACTG1 (actin gamma 1)
- RPL35A (ribosomal protein L35a)
- RPLP1 (ribosomal protein lateral stalk subunit P1)
- BHLHE40 (basic helix-loop-helix family member e40)
- ANXA2 (annexin A2)
- RPL34 (ribosomal protein L34)
- TM4SF1 (transmembrane 4 L six family member 1)
- SLC38A1 (solute carrier family 38 member 1)
- RPS3 (ribosomal protein S3)
- S100A10 (S100 calcium binding protein A10)
- ASPH (aspartate beta-hydroxylase)
- MT2A (metallothionein 2A)
- POTEF (POTE ankyrin domain family member F)
- RPS8 (ribosomal protein S8)
- RPS19 (ribosomal protein S19)
- HMGA1 (high mobility group AT-hook 1)
- RPLP2 (ribosomal protein lateral stalk subunit P2)
- RPL8 (ribosomal protein L8)
- PABPC1 (poly(A) binding protein cytoplasmic 1)
- RACK1 (receptor for activated C kinase 1)
- KRT7 (keratin 7)
- YWHAZ (tyrosine 3-monooxygenase/tryptophan 5-monooxygenase activation protein zeta)
- RPL19 (ribosomal protein L19)
- LAMB3 (laminin subunit beta 3)
- RPL23 (ribosomal protein L23)
- CALM2 (calmodulin 2)
- TMSB4X (thymosin beta 4 X-linked)
- HSP90AA1 (heat shock protein 90 alpha family class A member 1)
- RPL12 (ribosomal protein L12)
- ERO1A (endoplasmic reticulum oxidoreductase 1 alpha)
- RPS29 (ribosomal protein S29)
- EIF1 (eukaryotic translation initiation factor 1)
- ISG15 (ISG15 ubiquitin like modifier)
- RPL32 (ribosomal protein L32)
- ALCAM (activated leukocyte cell adhesion molecule)
- ATP1B1 (ATPase Na+/K+ transporting subunit beta 1)
- RPLP0 (ribosomal protein lateral stalk subunit P0)
- GNAS (GNAS complex locus)
- HMGB2 (high mobility group box 2)
- RPL37A (ribosomal protein L37a)
- RPS6 (ribosomal protein S6)
- RPL37 (ribosomal protein L37)
- CSTB (cystatin B)
- RPS13 (ribosomal protein S13)
- CCND1 (cyclin D1)
- NUCKS1 (nuclear casein kinase and cyclin dependent kinase substrate 1)
- RPS24 (ribosomal protein S24)
- RPL11 (ribosomal protein L11)
- IFITM3 (interferon induced transmembrane protein 3)
- RPS14 (ribosomal protein S14)
- RPS27A (ribosomal protein S27a)
- NAMPT (nicotinamide phosphoribosyltransferase)
- SQSTM1 (sequestosome 1)
- PGK1 (phosphoglycerate kinase 1)
- RPS27 (ribosomal protein S27)
- RAD21 (RAD21 cohesin complex component)
- RPS23 (ribosomal protein S23)
- ENO1 (enolase 1)
- LMO7 (LIM domain 7)
- RPS25 (ribosomal protein S25)
- VIM (vimentin)
- RPL36 (ribosomal protein L36)
- RPL28 (ribosomal protein L28)
- RPL30 (ribosomal protein L30)
- LMNA (lamin A/C)
- LAMC2 (laminin subunit gamma 2)
- IFI27 (interferon alpha inducible protein 27)
- S100A9 (S100 calcium binding protein A9)
- IFITM1 (interferon induced transmembrane protein 1)
- RPS5 (ribosomal protein S5)
- EPCAM (epithelial cell adhesion molecule)
- CALM1 (calmodulin 1)
- PLAU (plasminogen activator, urokinase)
- RPL9 (ribosomal protein L9)
- TPI1 (triosephosphate isomerase 1)
- RPS21 (ribosomal protein S21)
- RPL27A (ribosomal protein L27a)
- NPC2 (NPC intracellular cholesterol transporter 2)
- RPL36A (ribosomal protein L36a)
- MARCHF6 (membrane associated ring-CH-type finger 6)
- RPL5 (ribosomal protein L5)
- DCBLD2 (discoidin, CUB and LCCL domain containing 2)
- RPL15 (ribosomal protein L15)
- SCD (stearoyl-CoA desaturase)
- CTNNB1 (catenin beta 1)
- RPL31 (ribosomal protein L31)
- RPS16 (ribosomal protein S16)
- NAP1L1 (nucleosome assembly protein 1 like 1)
- FN1 (fibronectin 1)
- ARL6IP1 (ARL6 interacting reticulophagy regulator 1)
- YBX3 (Y-box binding protein 3)
- ZFP36L1 (ZFP36 like 1 zinc finger CCCH-type)
- GPX4 (glutathione peroxidase 4)

Set: Nevirapine_NCI-H2347
Nevirapine perturbation in NCI-H2347 cell line (Tahoe Therapeutics)
